Organism: Homo sapiens
Source: Enrichr library L1000 Kinase and GPCR Perturbations
Set type: genes differentially expressed after knockdown, knockout, mutation or overexpression of the named gene
Resource: https://clue.io/

Up-regulated or higher (300):
ABCG4, ACTG1, ACTR2, ADAM30, ADAM7, ADIPOQ, AGRP, ALX4, ANGEL1, ANK2, ANKRD27, ANKRD34C, AP3D1, AP5S1, APBA3, APEX1, APIP, APOO, APOOL, ARFGEF2, ARHGDIA, ARMC6, ARMC8, ASCL3, ASH1L,
ATP5MC3, ATP6V1G1, B4GALNT1, BCAS2, BCO1, BICDL1, BID, BIN3-IT1, BLCAP, BST1, C5AR2, C6orf62, CASP2, CCDC177, CCNK, CCNT1, CD40LG, CDK5R1, CDKAL1, CEBPA, CEBPZ, CEP162, CFAP43, CFAP74, CGREF1,
CHN2, CLCN2, CLPP, CLXN, CMKLR1, COBLL1, COL5A2, COPG1, COPS2, COQ4, COX16, COX5B, CRK, CRYBB3, CST8, CTDP1, CTSO, DDX4, DEFB126, DLGAP2, DLGAP4, DNAH3, DPH5, DTNB, DUS2,
E2F3, EEF1A1, EFCAB14, EFR3B, EIF2S2, EIF3G, EIF3J, ELOC, ELSPBP1, EPCAM, ERICH1, ETAA1, FAIM2, FAM174C, FASN, FASTKD4, FBXO4, FEV, FGF1, FRAS1, FRMPD4, FYN, GABRA3, GAD2, GDF11,
GEMIN7, GFRA2, GFRA4, GLYR1, GMEB2, GNAI1, GNB1L, GNPDA1, GOLGB1, GOSR2, GPR85, GRK6, GRM2, HAB1, HCG4B, HMGCS1, HOMER2, HOXA10, HOXD9, HPS6, HSPH1, HYAL4, IFNA6, IFT140, IL22,
IL36G, IMPACT, INO80D, IRF4, ITGBL1, ITPKB, JADE3, KANSL3, KAT6B, KCNJ4, KCNQ4, KDM5A, KDSR, KIF2A, KIF5A, KLF17P1, KLHL29, KLHL7, LARP4B, LARP7, LCT, LIFR, LIPE, LOC100134713, LOC100506162,
LSM14A, LUZP2, MAGEB4, MAP1S, MAST2, MAX, MBD2, MCAT, MCF2, MCFD2, MED18, MKRN3, MLST8, MORC1, MREG, MRPL34, MRPS33, MRTO4, MTF2, MTMR7, MXD4, MYC, MYCL, MYF5, MYT1L,
NBR2, NDUFB3, NENF, NEU2, NMBR, NME5, NMT1, NOVA1, NPHS1, NPL, NRXN1, NTAN1, NUCLEOLIN, NUDCD3, NUP62CL, OCLM, OR10H3, OR52A1, OR7E14P, OSTF1, P2RX7, PAGR1, PASK, PAX1, PAX2,
PDCD6, PEX11B, PGAP4, PGK2, PGLS, PHEX, PHF20, PHKG2, PIDD1, PIN4, PLEKHO2, PLPPR4, PNN, POLDIP2, PPP1R17, PPP1R26, PPP4R2, PRKD2, PROSER1, PRRX2, PSG1, PSMA5, PSMD12, PTPRM, PTRH2,
PYROXD1, RAB35, RAB40A, RAD51D, RARS1, RBBP7, RBM26, RBMX2, RECQL5, RIOX1, RPAIN, RPL41, RPLP2, RPS15A, RPS18, RPS24, RPS27A, RTCA, SCD5, SCN2A, SCNN1G, SEMA6C, SH2D1A, SH3GL3, SKP2,
SLC12A4, SLC66A2, SMC6, SMG5, SQOR, SRM, SRPK2, ST8SIA1, STX2, SUGP1, TBCD, TBX6, TICAM1, TLCD3A, TMEM115, TMEM209, TMEM268, TMEM62, TNFRSF1B, TNR, TPK1, TRAF3, TRMT9B, TTLL5, TTPAL,
TUBA1B, USP20, USP25, UTP14C, UTY, VDAC3, VPS33A, VPS53, WARS2, WAS, WDR25, XPNPEP3, YJU2, YY2, ZBTB18, ZFR, ZGPAT, ZNF174, ZNF24, ZNF484, ZNF614, ZNF669, ZNF695, ZNF780B, ZSCAN16

Down-regulated or lower (300):
IKZF3, MR1, HSD3B1, KLHL25, TUBA4B, SLC2A11, IGHD, GSTA3, ARHGEF16, VPS13D, RPL10, HIVEP3, FOXE3, POLDIP3, TRIM10, NBL1, FGF22, RBMY2FP, POLR2C, CCDC82, H3C1, ZNF710, GDF10, PDE8A, SLC46A3,
RUSF1, LINC00260, ZSWIM8, HIKESHI, KDM4C, PLIN2, NOS1, STK25, ARCN1, KCNIP2, LOC100294145, ATG16L1, ALPG, TTPA, CTIF, CTSA, KDM3A, GPR75, INTS14, PCSK6, VRK3, PIGN, SERPINB9, ZNF16, SPATA31F2P,
TFR2, CYP2B6, SPICE1, USP21, SCAND2P, BPY2, CAT, USP34, IFITM1, CCDC144A, TNFRSF4, MROH9, NHEJ1, PRY, NRP1, LOC1720, RRP12, DSTYK, MOGAT2, TMEM50A, RPS28, MAGT1, ARFGAP2, TRPC3, ZNF550,
SLC6A13, ENPP4, IL12B, BTRC, MASP1, DBF4B, PPIA, CYP3A4, OPN3, TSC22D2, CBR1, SYDE1, TNK1, TRAK2, DOCK6, CABP5, PI4K2A, VLDLR, CROCCP2, ELOVL1, NXPH4, PTGDR, MANBA, SERPINB10, ACADS,
CRHR2, HOXB8, GCKR, ITGA7, TAAR3P, ZFY, CDIPT, LILRA3, IKBKB, MYOZ3, OS9, DNPEP, NDUFAF5, RPS13, TUBGCP5, GON4L, DISC1, KRT84, FAF2, PISD, FGB, ZNF675, BTNL8, KIR2DL1, COL18A1,
NAGA, BMP5, NFKB1, KCTD2, TOP3A, RFX3, TBC1D29P, C1R, ITGA9, AMMECR1, KCNK13, TRBC2, ZNF468, APOM, JMJD6, IFT46, SLC35B1, IL18RAP, PHC3, AP4E1, MIA2, VEZT, METTL16, LDLR, SCGN,
ZNF224, RGL1, ANP32A-IT1, BTNL2, RPS14, GYS1, REEP1, GNAO1, KIFC3, PCDHGC3, KIAA0894, GOLGA2, GNRH1, SIRT3, ENTPD2, SGSM2, AKAP5, HADHA, TST, LRP10, RPL27, TEX12, MST1L, ZPR1, GYPA,
HLA-A, TSPAN3, CHIA, TMEM243, IL13RA1, PRSS22, LIME1, SMPD1, MAS1, TRGV5, SYNGR1, AHCYL2, RRP7A, TIMP1, RAB9BP1, TRIM62, KRT35, PLAT, STK38, SLC25A4, H2BC3, DUSP13B, ZCCHC24, UNC45A, TRADD,
COPS7B, GAL3ST1, PFKP, LMBR1L, ACVR1B, KPTN, RPS3, SRY, H4C2, STXBP3, RB1, TAS2R13, DAPK2, SNAP25, CYP2C19, LPA, RBM7, TPI1, GET3, APOL5, NAALAD2, PPY2P, VENTXP1, SIK2, CCDC134,
TM9SF1, B3GALT5, SLC22A4, SLC24A2, ESRRA, DAB1, BBS9, GTF3C5, ARAP1, EXPH5, CTDSPL, ASIC4, ZZEF1, CAMTA1, TMEM214, MEP1B, MIER2, ZNF41, SLC5A4, MRPL9, ADAMTSL4, KLHDC8A, UBA7, ANGPTL3, SFTPD,
PIN1P1, RCVRN, YIPF6, PPP2R5A, STAMBPL1, ABCA2, CLTC, RPS2P45, RPL5, MAPRE3, RAI1, NDUFC1, NPAP1, SOX2, SEZ6L2, JHY, SNX13, PAK1, TCP10L3, CITED2, ST3GAL6, SLAMF7, DLEU1, RPS3A, ZNF81,
RUNX2, SLC25A16, IFNA1, TMUB2, H4C6, NES, S1PR5, DCAF13, TIMELESS, NIN, ELF3, RPS5, SYN3, LIPC, HAUS2, NPRL2, FARSA, PPARA, GPATCH3, OR3A2, RAB6A, RIPOR1, FAM234B, SARDH, HLA-DRB6

Gene list: GABRP knockdown 96h A375
